SA-85377
Homo sapiens, Enrichr library LINCS L1000 Chem Pert Consensus Sigs

Set type: genes differentially expressed after treatment with a drug or compound
Resource: https://maayanlab.cloud/sigcom-lincs/#/Download

Up-regulated or higher (247):
EPCAM, SPINT2, ANXA6, ZC3H13, MGAT2, LSM5, AKR1D1, WTAP, MT1X, TFF2, RAC2, THBS4, AEBP1, NAT1, MYL12B, ST14, MFAP5, PLSCR3, CES1, SRPX, ASPN, GALNT3, EIF2S3, SPARCL1, RBP1,
CTNNB1, BCHE, AGT, SCGB2A2, NPY1R, OLFML3, HSP90B1, TSPAN8, RARRES2, FMOD, SNRPE, GINS2, SCAF11, COL16A1, MRPL57, MRPS35, EHF, LIPG, INHBA, MTUS1, COG2, ANXA3, POLE2, ACTA2, SCNN1A,
TIMP3, MGP, PEG3, HNMT, CCNA2, DEPTOR, CD99, TFF3, ADH1C, COL5A2, KCNJ16, RUBCNL, ARPC5, CHGB, CST3, KIT, SPINK1, ABLIM1, UGT2B28, TAGLN, ANO1, TMPO, MFAP4, PGAM1, RFC3,
MAL, TYMS, C1RL, MSX1, EIF4E2, CD200, HMGB2, ITPK1, GREB1, RGS10, EGR2, CCL19, TFF1, S100B, SERPINF1, RCBTB2, COL14A1, PROM1, SFRP1, PDIA3, RPS26, PALLD, CTSH, SRPX2, LAMC1,
IGF1, SELENOT, UAP1, FAP, S100P, SELENOP, SORD, ALDH3A1, CLDN7, CD52, CDC20, ALG5, SERPING1, FGB, KRT19, FGA, MXRA5, UBE2E1, HMGA2, MT1M, PSD3, SERPINA3, POSTN, IFITM3, MT1F,
PLSCR4, ROCK1, SEC62, GRB14, IGFBP4, LMNB1, LAMB1, PUDP, DPY19L1, GRK5, FABP5, F2R, LOXL1, ELF1, EGFL6, CD81, ADD3, CLEC11A, TCF4, MBD2, COL10A1, CCNB1, ALDH1A2, ALB, APOA1,
AOC1, NUP85, KMO, TIMP1, TMEM185B, MARCKSL1, C1S, HS3ST1, PLCB4, SORL1, GNAS, SPON1, NR2F6, ETNK1, ITGA6, DIO1, F5, LTBP2, GALNT12, GDF10, FST, SCG5, CEACAM5, CYP4F3, SEPHS1,
ABAT, CXCL3, PCP4, COL3A1, PPID, LGALS4, RPL36AL, FBXO11, IL1RAP, VCAN, CBFB, CRIP1, LEF1, PLEK2, DICER1, ALDH1A1, ENTPD1, ARHGDIB, ESR1, SNRPD1, FAM169A, THBS2, NDUFV2, IFI16, TF,
MTMR11, RAMP1, FBN1, SYPL1, HPGD, HMMR, SIAH2, APOD, FXYD1, CILP, KRT7, AGR2, TSPAN13, KRT8, NRCAM, CEACAM6, PTGIS, CYP4F11, GSTA1, FSTL1, COMP, HTR2B, TCF12, BDH2, SFRP4,
CCND2, MAOA, CRK, SLC39A8, GPX2, PPP2CB, CANT1, LTF, MYO5C, TPM4, ATF5, PURA, ISLR, C7, CXCL12, RESF1, IGFBP5, CSAD, HSD11B1, ZFPM2, MEOX2, TCAF1

Down-regulated or lower (244):
GNA11 SLC34A2 DHRS3 HMOX1 OSMR HOXD1 BCL11A AZU1 DNAJA3 AKAP8L ENPP4 MKRN1 HLA-DQA1 LCN2 LOXL2 ITGA2B TCTA PLCB3 CSNK1E TECR ATF3 UCP2 MOSPD1 SCAMP4 CLU
L1CAM SREBF2 DUSP5 G6PD SMARCA2 AQP3 KRT14 DEFB1 DEGS1 PTN PBX3 CTSV TGFA DMBT1 RNASE3 IGF2BP3 DHCR24 PLPPR4 SST PLPP2 CHI3L1 IFRD1 EML1 LIMCH1 BRD4
TRIM29 RTN3 KLK11 CHST12 SERPINI1 GMPR TUBB2A SLC75A1 FOSB NTRK2 MTCL1 CTSG ZNF395 CGA LDOC1 NELL2 TOX3 PPL S100A7 ALDOA EPHB6 DPYD FLG BDNF LST1
FLNA LYPD1 TNFRSF21 SPINK5 DNAJC6 EREG KAT2B EPHA2 PLXNA1 ELANE PRKAR2B CSTA NNT IDO1 CLGN PDZK1IP1 EIF3G SLC22A4 BCAT1 PRKCSH CAV2 GPD1L HLA-DMA CLDN10 CXCL14
CD36 LMNA IL7R FOXC1 TMEM158 IDH2 CSF1 CHAC1 ST6GALNAC5 EZR MICAL1 CITED2 ITGA8 CLEC2B CUL9 KRT17 SDHA PNPLA2 MGLL SMS TNFAIP2 NPRL2 BASP1 CALCOCO1 CTSW
NNAT THAP10 GRB7 ADIRF SRGN RPA3 EIF1AY DLX2 SIX2 DNAJB1 S100A8 FGF13 BEX3 SGMS1 AKR1B1 GNG11 NQO2 FBXW2 NME3 S100A9 CAST COL9A2 IER5 SLC7A9 KLF11
TLR4 PPP1R15A KLHL21 RPS4Y1 SIK1 AK5 CCL5 CYB5R1 CTSA HSPB8 PCK1 TUFT1 RND3 AVPI1 ARL4D TNK2 NUP210 IDE APPBP2 GABARAPL1 ITGA3 S100A3 HSPA1A CDC42EP3 STC2
SLC12A7 KRT23 RPS6KA2 ABCC4 PPOX PIEZO1 CRIM1 SURF1 CTH ELF4 DNAJB6 MYBL1 CYP4B1 CLC MINPP1 LAPTM4B SCGB1A1 PLK2 SLC38A1 SCML1 ADM NVL SOX9 SFN DSC1
GZMA CPA4 VLDLR FZD6 KPNA6 KANK1 DEFB4A EMC3 TMSB15A KDM5D PSMD2 SUPV3L1 NPTX2 GJA1 PDE2A IRF1 CUTA ACO2 FOXF2 CXCL9 SLC6A3 CLIC5 ASB6 AMOTL2 FCGR3B
RIPOR2 NPAS2 PEG10 STC1 KIAA0930 HP CALML5 NCALD CHST1 PRPF4 CHN1 ABHD4 PIR LY6G6C KLK7 TKT CRISP3 TSPAN9 ABCA7
